Ropivacaine (hydrochloride monohydrate)_LoVo
Homo sapiens, Harmonizome dataset Tahoe Therapeutics Tahoe 100M Perturbation Atlas

Ropivacaine (hydrochloride monohydrate) perturbation in LoVo cell line (Tahoe Therapeutics)

Set type: drug perturbation
Association: gene-drug perturbation associations by differential expression of gene following drug perturbation
Measurement: gene expression by RNA-seq

Increased expression (100):
RPS27A EEF2 UBC PCBP2 FLNB FAT1 ENO1 TMSB10 HSP90AB1 RPS3 PABPC1 JUN SFPQ NPM1 EZR LDHA NAP1L1 DNAJC5 EIF4A2 CALU PKM ASPH SRRM2 PDIA4 CTNNA1
ZFC3H1 LGR5 AHNAK LOC112694756 PGK1 PTPRG HNRNPA1 HSPA9 EEF1G DSCAM NRDC MYOF MGAT5 PPFIBP1 ELF3 AUTS2 HSP90B1 TBL1XR1 SLCO1B3 MYL6 CALR CCNY PPARG UBE3C CANX
PAG1 ITGB4 ZNF292 PDZD8 PHLDA1 LRCH1 SRSF11 MSI2 GIGYF2 P4HA1 EIF4A1 RBPJ EMP1 RABGGTB LRBA ESYT2 FOS SAFB2 SPDYA ZNF638 AKAP9 XPO1 IBTK CCNI USP3
CEMIP EP400 KDM2A POTEF CSTPP1 VMP1 DOCK5 AFDN PTEN P4HB DYNC2I1 HDLBP RALGAPA2 SUPT5H UBR2 RBM25 RNF10 KMT2D UBR5 ZNF148 TAF1D PUM1 TXNIP HNRNPDL DDX5

Decreased expression (100):
- RPS6 (ribosomal protein S6)
- RPL35A (ribosomal protein L35a)
- CD55 (CD55 molecule (Cromer blood group))
- MYO1E (myosin IE)
- RPLP1 (ribosomal protein lateral stalk subunit P1)
- TPT1 (tumor protein, translationally-controlled 1)
- LMO7 (LIM domain 7)
- PDE4D (phosphodiesterase 4D)
- RPS23 (ribosomal protein S23)
- RPL34 (ribosomal protein L34)
- RPS2 (ribosomal protein S2)
- ZSWIM6 (zinc finger SWIM-type containing 6)
- FRMD5 (FERM domain containing 5)
- VCL (vinculin)
- GMDS (GDP-mannose 4,6-dehydratase)
- IL1RAPL1 (interleukin 1 receptor accessory protein like 1)
- RPS19 (ribosomal protein S19)
- RPS8 (ribosomal protein S8)
- LRRFIP1 (LRR binding FLII interacting protein 1)
- CEACAM5 (CEA cell adhesion molecule 5)
- TSPAN8 (tetraspanin 8)
- STAT1 (signal transducer and activator of transcription 1)
- ITGA2 (integrin subunit alpha 2)
- SLCO1B3-SLCO1B7 (SLCO1B3-SLCO1B7 readthrough)
- EPS8 (EGFR pathway substrate 8, signaling adaptor)
- PRSS3 (serine protease 3)
- CLIC5 (CLIC family member 5)
- SP100 (SP100 nuclear body protein)
- RIGI (RNA sensor RIG-I)
- SPINK13 (serine peptidase inhibitor Kazal type 13)
- RPS25 (ribosomal protein S25)
- CATSPERB (catsper channel auxiliary subunit beta)
- MCU (mitochondrial calcium uniporter)
- HSPA5 (heat shock protein family A (Hsp70) member 5)
- RPS29 (ribosomal protein S29)
- RPS16 (ribosomal protein S16)
- F3 (coagulation factor III, tissue factor)
- RPS24 (ribosomal protein S24)
- DSG2 (desmoglein 2)
- CUX1 (cut like homeobox 1)
- LPP (LIM domain containing preferred translocation partner in lipoma)
- RPL11 (ribosomal protein L11)
- RPL31 (ribosomal protein L31)
- RPS20 (ribosomal protein S20)
- UBE2H (ubiquitin conjugating enzyme E2 H)
- RAP1B (RAP1B, member of RAS oncogene family)
- MYH14 (myosin heavy chain 14)
- DSG3 (desmoglein 3)
- EXT1 (exostosin glycosyltransferase 1)
- TJP1 (tight junction protein 1)
- ITPRID2 (ITPR interacting domain containing 2)
- TNFRSF21 (TNF receptor superfamily member 21)
- RPL12 (ribosomal protein L12)
- JMJD1C (jumonji domain containing 1C)
- RPLP2 (ribosomal protein lateral stalk subunit P2)
- RPL38 (ribosomal protein L38)
- RPS27 (ribosomal protein S27)
- RPL19 (ribosomal protein L19)
- YWHAZ (tyrosine 3-monooxygenase/tryptophan 5-monooxygenase activation protein zeta)
- RPS21 (ribosomal protein S21)
- PARP14 (poly(ADP-ribose) polymerase family member 14)
- RPLP0 (ribosomal protein lateral stalk subunit P0)
- FBXO11 (F-box protein 11)
- RIMKLB (ribosomal modification protein rimK like family member B)
- TAS2R14 (taste 2 receptor member 14)
- ANXA2 (annexin A2)
- PALLD (palladin, cytoskeletal associated protein)
- RPS13 (ribosomal protein S13)
- SERINC5 (serine incorporator 5)
- INTS6 (integrator complex subunit 6)
- XAF1 (XIAP associated factor 1)
- NT5C2 (5'-nucleotidase, cytosolic II)
- RPS6KA5 (ribosomal protein S6 kinase A5)
- PTPRK (protein tyrosine phosphatase receptor type K)
- NPSR1 (neuropeptide S receptor 1)
- RPS14 (ribosomal protein S14)
- MTAP (methylthioadenosine phosphorylase)
- CCSER1 (coiled-coil serine rich protein 1)
- HSPD1 (heat shock protein family D (Hsp60) member 1)
- RPS10 (ribosomal protein S10)
- IMMP2L (inner mitochondrial membrane peptidase subunit 2)
- RPL26 (ribosomal protein L26)
- MPRIP (myosin phosphatase Rho interacting protein)
- HLA-B (major histocompatibility complex, class I, B)
- LAMA4 (laminin subunit alpha 4)
- RNF213 (ring finger protein 213)
- DSPP (dentin sialophosphoprotein)
- B4GALNT3 (beta-1,4-N-acetyl-galactosaminyltransferase 3)
- PTPRB (protein tyrosine phosphatase receptor type B)
- ABTB2 (ankyrin repeat and BTB domain containing 2)
- RPL36A (ribosomal protein L36a)
- RSAD2 (radical S-adenosyl methionine domain containing 2)
- RABGEF1 (RAB guanine nucleotide exchange factor 1)
- RPL35 (ribosomal protein L35)
- GAREM1 (GRB2 associated regulator of MAPK1 subtype 1)
- IFI6 (interferon alpha inducible protein 6)
- P3H2 (prolyl 3-hydroxylase 2)
- SNX14 (sorting nexin 14)
- SAMD9 (sterile alpha motif domain containing 9)
- RPS17 (ribosomal protein S17)
